Organism: Homo sapiens
Source: Enrichr library RummaGEO DrugPerturbations 2025
Set type: genes differentially expressed after treatment with a drug or compound
Resource: https://rummageo.com/

Up-regulated or higher (226):
RHOF, RASD1, TBC1D10A, DEFB1, ATP9A, BEST1, BICD1, KLK6, HTRA3, CTNNAL1, ERN1, GPN1, JAKMIP3, RAB3IL1, KLHL21, TMEM158, HIC1, ELOVL5, LARP6, F2R, F2RL1, NR0B2, SBK3, GFOD1, IFITM10,
IL6R, AQP3, PKD2L1, MICOS10-NBL1, MAP3K14, HIKESHI, C11orf86, RNASE7, SERPINH1, MMP10, FKBP4, NT5DC4, PLEKHH2, CYTH2, SLC48A1, NUDC, IGHMBP2, IL18, TBC1D30, NAT8, ACSL5, CA12, CD22, SH2D5, PLEKHO1,
CCDC187, CYP4F11, CD300C, TLE3, PANX1, AP5Z1, BEX2, UPP1, VWA5B2, DNAAF1, ABTB2, RCL1, CLDN4, GPAT3, ABHD3, KLHDC7B, KLF14, MAP1LC3B, SLC10A4, PIM3, UBE2S, RELT, TRIM54, PLK3, HKDC1,
TMEM54, TREML4, BLOC1S2, CSRNP1, PLA2G4D, FAM47E-STBD1, TTC34, CDYL, SLC52A3, ALOXE3, TUBB2A, SQSTM1, GP1BB, SLC51B, DNMT3L, IL11, ZNF469, SLC7A11, FOXQ1, PIP4K2A, TES, RRAD, SETD1B, RGS9BP, HBA2,
ZNF296, WNT1, CSRP2, SH3RF1, DOC2B, MSI1, SLC38A1, GTF3C4, DUSP5, FOXD1, PHLDA2, IER3, CACYBP, SERTAD1, PPP2CB, CEP295NL, SLC40A1, CSDC2, KIF20B, HMOX1, CHRM4, C1QTNF12, VSX2, HSPH1, B3GNT4,
CNNM4, FOXC1, VSIG2, GCLM, CD58, SEL1L3, ARHGEF2, LYVE1, OR7D4, MC1R, MEGF9, MUC20, HFE, KRTAP4-4, ACHE, CCL26, TMEM185B, TEX19, HSPB1, LRRC75A, GMEB1, ZFPM1, CARS1, PITHD1, S1PR2,
TENT5B, STX3, KCNMB3, TGM3, RASL11A, CSF1, DLX2, BEND3, EIF5A2, LRRC15, REXO2, RBPMS2, UGT2B4, H2BC12, LHX6, TECTB, FBLL1, SLC12A8, HSPE1, TNFRSF18, GAREM2, TLNRD1, WNT6, OLFM2, SMURF1,
OR10A6, NAB2, FOXK1, ALPP, GAREM1, ADORA2B, METRNL, ASB6, AQP8, HSPB8, FJX1, PAQR5, NMRK2, ASNS, ZNF746, BATF3, SOX8, ARG2, MKNK2, PTHLH, PFKFB3, LRRC8E, SH3RF2, ZDHHC18, AREG,
BHLHA15, AGO2, MAG, NOTCH2NLB, PPARD, MEIOB, INPP1, MT1M, PLA2G4C, MATN4, TBX2, FAM110B, FIGNL2, ZMYM5, ERN2, DAGLB, C3orf52, KPNA7, SOHLH1, CFAP251, PDCD1, PDGFA, GPR3, PHLDA1, TPBG,
C1orf105

Down-regulated or lower (77):
ACSM3 AKR1D1 ALG6 AMZ2 ANTXR1 ARHGAP18 ASF1B ATP5F1A AUH BTN3A2 CLDN11 DSN1 ERBB3 FAM114A1 FAM20A GDPD5 GLT8D1 HOXA9 HOXD1 HSPA5 IDH1 INHBC INSIG2 IRF2 JCHAIN
KANK4 KAT14 KLB LDLR LEAP2 LRP11 MESD MIS18A MMD MMP11 MOGAT2 MRPS27 MTTP NFE2 NIF3L1 NR1H4 NREP NSMCE4A NUBPL NUCKS1 OR2I1 PANK1 PAQR8 PCSK9 PCYOX1
PDSS2 PLIN1 PON2 PRR11 PTP4A3 PUDP RNASE4 RUMY3 SAA4 SERPINA7 SH3BGRL2 SLC11A2 SLC35B4 SLC6A14 SORL1 TGFBR3 TLN2 TMED10 TMEM218 TMT1A TMTC4 TNFRSF19 TTC13 XPO7 XXYLT1
ZBED8 ZNF839

Gene set: GSE205332 2 V 0 QUEUINE HUMAN
Study: GSE205332
